Organism: Homo sapiens
Source: Harmonizome dataset CMAP Signatures of Differentially Expressed Genes for Small Molecules
Set type: small molecule perturbation
Association: gene-small molecule associations by differential expression of gene following small molecule perturbation
Measurement: gene expression by microarray

Increased expression (97):
- ADAM8 (ADAM metallopeptidase domain 8)
- APPBP2 (amyloid beta precursor protein binding protein 2)
- ASTN2 (astrotactin 2)
- ATF5 (activating transcription factor 5)
- BLZF1 (basic leucine zipper nuclear factor 1)
- BSPRY (B-box and SPRY domain containing)
- CACNA1G (calcium voltage-gated channel subunit alpha1 G)
- CACNB1 (calcium voltage-gated channel auxiliary subunit beta 1)
- CCL27 (C-C motif chemokine ligand 27)
- CLDN8 (claudin 8)
- CNTNAP2 (contactin associated protein 2)
- CTC1 (CST telomere replication complex component 1)
- CXCL3 (C-X-C motif chemokine ligand 3)
- DAG1 (dystroglycan 1)
- DDN (dendrin)
- DOCK5 (dedicator of cytokinesis 5)
- DSPP (dentin sialophosphoprotein)
- ECPAS (Ecm29 proteasome adaptor and scaffold)
- EFNA3 (ephrin A3)
- EPHB2 (EPH receptor B2)
- ERC1 (ELKS/RAB6-interacting/CAST family member 1)
- FAM13A (family with sequence similarity 13 member A)
- FBXW7 (F-box and WD repeat domain containing 7)
- FZD1 (frizzled class receptor 1)
- FZR1 (fizzy and cell division cycle 20 related 1)
- GAD2 (glutamate decarboxylase 2)
- GATA2 (GATA binding protein 2)
- GK (glycerol kinase)
- GRM8 (glutamate metabotropic receptor 8)
- H2AX (H2A.X variant histone)
- HAMP (hepcidin antimicrobial peptide)
- HERC3 (HECT and RLD domain containing E3 ubiquitin protein ligase 3)
- HES2 (hes family bHLH transcription factor 2)
- HLCS (holocarboxylase synthetase)
- HNF1B (HNF1 homeobox B)
- HNRNPL (heterogeneous nuclear ribonucleoprotein L)
- HOXA4 (homeobox A4)
- HPR (haptoglobin-related protein)
- IL23A (interleukin 23 subunit alpha)
- IL24 (interleukin 24)
- IL4R (interleukin 4 receptor)
- ITPKC (inositol-trisphosphate 3-kinase C)
- KAZALD1 (Kazal type serine peptidase inhibitor domain 1)
- KDM8 (lysine demethylase 8 (putative))
- KRT6B (keratin 6B)
- KYNU (kynureninase)
- MAPT (microtubule associated protein tau)
- MCC (MCC regulator of Wnt signaling pathway)
- MED16 (mediator complex subunit 16)
- MFAP3L (microfibril associated protein 3 like)
- MYL4 (myosin light chain 4)
- MYRF (myelin regulatory factor)
- MZF1 (myeloid zinc finger 1)
- NCAPH2 (non-SMC condensin II complex subunit H2)
- NF1 (neurofibromin 1)
- NOTCH3 (notch receptor 3)
- OGA (O-GlcNAcase)
- OTULINL (OTU deubiquitinase with linear linkage specificity like)
- PALM (paralemmin)
- PARD3 (par-3 family cell polarity regulator)
- PDGFRA (platelet derived growth factor receptor alpha)
- PDS5A (PDS5 cohesin associated factor A)
- POMT2 (protein O-mannosyltransferase 2)
- PPP2R3B (protein phosphatase 2 regulatory subunit B''beta)
- PPP4R3A (protein phosphatase 4 regulatory subunit 3A)
- RCN3 (reticulocalbin 3)
- RERE (arginine-glutamic acid dipeptide repeats)
- RTEL1 (regulator of telomere elongation helicase 1)
- RUSC2 (RUN and SH3 domain containing 2)
- S100A3 (S100 calcium binding protein A3)
- SF3A2 (splicing factor 3a subunit 2)
- SH3BP2 (SH3 domain binding protein 2)
- SIPA1L3 (signal induced proliferation associated 1 like 3)
- SLC24A1 (solute carrier family 24 member 1)
- SLC30A5 (solute carrier family 30 member 5)
- SLC6A9 (solute carrier family 6 member 9)
- SLC7A8 (solute carrier family 7 member 8)
- SOCS3 (suppressor of cytokine signaling 3)
- SORBS3 (sorbin and SH3 domain containing 3)
- ST3GAL6 (ST3 beta-galactoside alpha-2,3-sialyltransferase 6)
- SULT1A1 (sulfotransferase family 1A member 1)
- SYT17 (synaptotagmin 17)
- TFAP2C (transcription factor AP-2 gamma)
- TRAK1 (trafficking kinesin protein 1)
- TTC12 (tetratricopeptide repeat domain 12)
- TTC38 (tetratricopeptide repeat domain 38)
- VAMP2 (vesicle associated membrane protein 2)
- VARS1 (valyl-tRNA synthetase 1)
- VNN1 (vanin 1)
- VWA8 (von Willebrand factor A domain containing 8)
- WHRN (whirlin)
- WSB1 (WD repeat and SOCS box containing 1)
- XRCC3 (X-ray repair cross complementing 3)
- ZFYVE9 (zinc finger FYVE-type containing 9)
- ZMYND8 (zinc finger MYND-type containing 8)
- ZNF44 (zinc finger protein 44)
- ZNF839 (zinc finger protein 839)

Decreased expression (98):
- AAAS (aladin WD repeat nucleoporin)
- ACTN4 (actinin alpha 4)
- ACTR3B (actin related protein 3B)
- AGPAT3 (1-acylglycerol-3-phosphate O-acyltransferase 3)
- ANKFY1 (ankyrin repeat and FYVE domain containing 1)
- ANOS1 (anosmin 1)
- BAHD1 (bromo adjacent homology domain containing 1)
- BCL2L2 (BCL2 like 2)
- C1orf115 (chromosome 1 open reading frame 115)
- CHM (CHM Rab escort protein)
- COCH (cochlin)
- CSGALNACT2 (chondroitin sulfate N-acetylgalactosaminyltransferase 2)
- DCP2 (decapping mRNA 2)
- DHRS11 (dehydrogenase/reductase 11)
- DPH2 (diphthamide biosynthesis 2)
- DPYD (dihydropyrimidine dehydrogenase)
- DRC8 (dynein regulatory complex subunit 8)
- E2F8 (E2F transcription factor 8)
- EDIL3 (EGF like and discoidin domains 3)
- ENTPD3 (ectonucleoside triphosphate diphosphohydrolase 3)
- EXOC3 (exocyst complex component 3)
- FAM114A2 (family with sequence similarity 114 member A2)
- FAM169A (family with sequence similarity 169 member A)
- FZD3 (frizzled class receptor 3)
- GPALPP1 (GPALPP motifs containing 1)
- GSAP (gamma-secretase activating protein)
- H1-3 (H1.3 linker histone, cluster member)
- H2AC8 (H2A clustered histone 8)
- HCFC2 (host cell factor C2)
- HERC2P3 (HERC2 pseudogene 3)
- HSPA4L (heat shock protein family A (Hsp70) member 4 like)
- IFT81 (intraflagellar transport 81)
- IPO13 (importin 13)
- KIN (Kin17 DNA and RNA binding protein)
- KLC2 (kinesin light chain 2)
- LHX6 (LIM homeobox 6)
- LOC730101 (uncharacterized LOC730101)
- LPAR3 (lysophosphatidic acid receptor 3)
- MAN2B2 (mannosidase alpha class 2B member 2)
- MANBA (mannosidase beta)
- MFSD12 (major facilitator superfamily domain containing 12)
- MKLN1 (muskelin 1)
- MNX1 (motor neuron and pancreas homeobox 1)
- MORC3 (MORC family CW-type zinc finger 3)
- MRPL2 (mitochondrial ribosomal protein L2)
- MYL5 (myosin light chain 5)
- NR1H2 (nuclear receptor subfamily 1 group H member 2)
- NR3C2 (nuclear receptor subfamily 3 group C member 2)
- NXPE3 (neurexophilin and PC-esterase domain family member 3)
- OPA3 (outer mitochondrial membrane lipid metabolism regulator OPA3)
- PARPBP (PARP1 binding protein)
- PHKG2 (phosphorylase kinase catalytic subunit gamma 2)
- PID1 (phosphotyrosine interaction domain containing 1)
- PLK2 (polo like kinase 2)
- POLR3D (RNA polymerase III subunit D)
- POTEKP (POTE ankyrin domain family member K, pseudogene)
- PPCS (phosphopantothenoylcysteine synthetase)
- PPP1R9A (protein phosphatase 1 regulatory subunit 9A)
- PTGER2 (prostaglandin E receptor 2)
- PTGES2 (prostaglandin E synthase 2)
- PTK7 (protein tyrosine kinase 7 (inactive))
- RANBP17 (RAN binding protein 17)
- RNF121 (ring finger protein 121)
- RNF123 (ring finger protein 123)
- ROGDI (rogdi atypical leucine zipper)
- RPGR (retinitis pigmentosa GTPase regulator)
- SGPP1 (sphingosine-1-phosphate phosphatase 1)
- SKA1 (spindle and kinetochore associated complex subunit 1)
- SLC17A5 (solute carrier family 17 member 5)
- SLC1A3 (solute carrier family 1 member 3)
- SLC25A40 (solute carrier family 25 member 40)
- SLC2A10 (solute carrier family 2 member 10)
- SLC35A5 (solute carrier family 35 member A5)
- SLC38A12 (solute carrier family 38 member 12)
- SMG1 (SMG1 nonsense mediated mRNA decay associated PI3K related kinase)
- SNX16 (sorting nexin 16)
- SNX24 (sorting nexin 24)
- STK16 (serine/threonine kinase 16)
- SUZ12P1 (SUZ12 pseudogene 1)
- TBC1D19 (TBC1 domain family member 19)
- TEDC2 (tubulin epsilon and delta complex 2)
- TESK1 (testis associated actin remodelling kinase 1)
- THAP1 (THAP domain containing 1)
- TIMM50 (translocase of inner mitochondrial membrane 50)
- TMEM242 (transmembrane protein 242)
- TMOD3 (tropomodulin 3)
- TOGARAM1 (TOG array regulator of axonemal microtubules 1)
- TOR4A (torsin family 4 member A)
- TRAF6 (TNF receptor associated factor 6)
- TTBK2 (tau tubulin kinase 2)
- TXNL4B (thioredoxin like 4B)
- TYK2 (tyrosine kinase 2)
- USP32 (ubiquitin specific peptidase 32)
- ZFP36 (ZFP36 zinc finger CCCH-type)
- ZKSCAN3 (zinc finger with KRAB and SCAN domains 3)
- ZNF107 (zinc finger protein 107)
- ZNF227 (zinc finger protein 227)
- ZSCAN16 (zinc finger and SCAN domain containing 16)

Set: oxedrine-7150
